# K562 BMS-265246 1ΜM 24H

Organism: Homo sapiens
Source: Enrichr library Sciplex Drug Perturbation Signatures 2025
Set type: genes differentially expressed after treatment with a drug or compound
Resource: https://jaspar.elixir.no/

Up-regulated or higher (498):
ABCC4, ABCC5, ABL1, ABL2, ACACA, ACAD10, ACLY, ACSL4, ADD2, ADGRB3, ADGRV1, AFG2A, AGAP3, AIG1, ALDH18A1, ALG8, ALKBH4, AMBRA1, ANK3, ANKRD10, ANKRD28, ANTXR2, API5, ARHGAP21, ARHGAP6,
ARHGEF3, ARID4B, ARL15, ASCC1, ASH2L, ATG5, ATP2B1, BACH2, BAIAP2L1, BAZ2A, BCAP29, BCR, BID, BIRC6, BLMH, BMP2K, BRWD3, BUB1, C2CD3, CAMTA1, CAND2, CAPN7, CAPZB, CCNY, CDC14A,
CDC27, CDC42BPA, CDCP1, CDK6, CDKAL1, CDKL1, CDV3, CELF2, CEP350, CFAP161, CFH, CHD1L, CHD7, CHLSN, CHML, CHMP5, CHST11, CIZ1, CKAP5, CLSTN1, CLYBL, CMSS1, CNKSR3, CNST, COG5,
COLGALT2, COX7A2, CRADD, CRK, CSPP1, CST3, CSTF3, CTNNB1, CTSC, CUL4A, CUL5, CUX1, CWC27, DBF4, DCAF6, DCBLD2, DCUN1D1, DDI2, DDOST, DDX10, DDX39B, DEAF1, DESI2, DHX34, DIAPH1,
DIMT1, DLG1, DNAH14, DNAJC6, DOK7, DPP8, DYRK1A, EI24, EIF3B, ELOVL6, EMC1, EP400, ERBIN, ERP29, ETF1, EXOC1, EXOC4, FAM184A, FAM222B, FASTKD4, FBXO22, FBXO34, FCGR2A, FGD6, FLNB,
FLVCR1, FN1, FNBP1, FNIP2, FOXP1, FTL, FUT8, FYN, G3BP2, GALNT10, GALNT5, GCN1, GDA, GDNF, GFM1, GFRA1, GNAQ, GNL1, GTF2B, GTF2H1, GTF2IRD1, GTPBP4, HAT1, HBG1, HBS1L,
HECW2, HEPH, HIPK2, HLTF, HMGXB4, HMMR, HNRNPA1, HS3ST3A1, HYCC1, IARS1, IARS2, IBTK, IL12RB2, ILRUN, INTS1, INTS9, INVS, IQGAP3, IST1, ITGA2B, ITGAV, ITGB5, IWS1, KAZN, KCNH2,
KCNQ5, KDM1B, KDM6A, KLHDC10, KLHDC4, KRT10, KRT18, KRT8, LARP1B, LCLAT1, LCP2, LDHD, LDLR, LEPROT, LIMK1, LIMS1, LIN28B, LMO2, LRBA, LRPPRC, LRRC61, LRRC69, LTBP1, MACF1, MACROD1,
MAD1L1, MAN1A1, MAP2K1, MAP3K7, MAP4, MAP4K3, MAP7, MARCHF7, MARCKSL1, MASTL, MBD4, MBNL2, MBOAT2, MBTD1, MCPH1, MED4, MEF2A, MEF2C, MEIOB, METTL16, MIA3, MICAL3, MKNK2, MPZL1, MRPL37,
MRPS21, MRPS27, MRPS5, MSI2, MSN, MXD1, MYB, MYCBP2, MYO3B, N4BP2L2, NAA15, NCOA6, NDUFV3, NEB, NEK7, NEMF, NFATC3, NFIA, NLK, NLRP1, NMU, NOL8, NOLC1, NPLOC4, NR2F2,
NR6A1, NRIP1, NSMAF, NT5DC3, NUCB1, NUDT19, NUP107, NUP153, NUP160, NUP214, NUP93, OLA1, OSBP, OSBPL6, OSBPL9, OTULIN, OXCT1, OXNAD1, PARD3B, PCDHB16, PCGF6, PDE7A, PDIA3, PDPR, PFKFB4,
PGRMC2, PHLPP1, PICALM, PIK3C2A, PIP4K2A, PKP4, PLCL1, PLEC, PLEKHA5, PLEKHH2, PLOD3, PMS2, PNN, PNPT1, POFUT3, POLR1A, POLR3G, PPARGC1B, PPID, PPM1E, PPP1R12B, PPP1R8, PPP2R2A, PPP4R1, PPP4R2,
PPP5C, PRDM2, PRKAR1B, PRKAR2A, PRKAR2B, PRKDC, PRKRIP1, PRR14L, PSAT1, PSMA1, PSMD5, PTBP3, PTH2R, PTPRA, PTPRC, PUM1, PUS7, R3HDM1, RAB11FIP1, RAB31, RAB3GAP2, RABGGTB, RAD18, RAD51B, RANBP9,
RAP1B, RBM45, RBM5, RC3H2, RHAG, RIC1, RICTOR, RLF, RNASET2, RNF168, RNF217, RNF24, ROCK1, ROCK2, RORA, RPL12, RPL14, RPL23A, RPL27, RPL29, RPL35, RPL37, RPLP1, RPS17, RPS24,
RPS6KA3, RPS6KC1, RPS8, RPTOR, RSF1, RSL1D1, RUNX1, RYR1, SAMD4A, SAPCD2, SATB2, SCAF11, SCARB1, SDAD1, SELENOF, SELENOI, SEMA3A, SEPTIN6, SERINC5, SERTAD2, SETD5, SF1, SF3B3, SFMBT2, SHTN1,
SIAH2, SIK2, SIMC1, SIPA1L3, SLC35B4, SLC39A14, SLC39A6, SLC5A3, SLC6A6, SLC7A5, SLC7A6, SMAP2, SMARCC1, SMCHD1, SMPD4, SMYD3, SNRNP200, SNTA1, SNU13, SOAT2, SOD2, SORT1, SPG7, SPTLC2, SQLE,
SRPK1, SRRM1, SSX2IP, ST6GAL1, STIL, STOM, STRIP2, STX18, STXBP5, SUGP2, SUPT3H, SUPT6H, SUSD6, SYCP2, TAF12, TAPBP, TAX1BP1, TBC1D4, TBC1D7, TBCA, TBCE, TBL1XR1, TBPL1, TCERG1, TCF12,
TCF20, TCF7L2, TET1, TFB1M, TFF1, TFRC, TGFB1, THADA, TIMM17A, TIMM23, TIMM23B, TMEM267, TMEM38B, TMEM41B, TMEM69, TNRC6B, TOR1B, TPR, TRAK1, TRIM13, TRMU, TRNT1, TRPS1, TSEN2, TSG101,
TSLIG1, TUBB6, TWSG1, UBE2E1, UBE2Q2, UBN1, UBXN7, UHMK1, UQCRQ, URB1, URB2, USP14, USP20, USP33, USP34, USP4, USPL1, UTP14A, VDAC1, VMP1, VPS13D, VPS51, VRK2, VWDE, WASF2,
WDR59, WDR73, WNT5B, WWC2, XKR3, XPO1, XPR1, XRN2, YLPM1, YWHAE, ZBTB35, ZCCHC7, ZFPM2, ZFR, ZHX3, ZMYND8, ZNF106, ZNF146, ZNF282, ZNF746, ZNF789, ZNF804A, ZNRF1

Down-regulated or lower (497):
AAGAB, ABHD18, ABHD2, ABI1, ACBD6, ACSL3, ACTN4, ACYP2, ADAMTS14, ADAMTS3, ADARB1, ADCY7, ADD3, ADGRE5, ADIPOR2, AGO3, ANKRD26, ANLN, ANP32A, ANXA2, AP2M1, AP3D1, APLP2, ARAP1, ARHGAP35,
ARHGEF12, ARID1A, ATAD2, ATG10, ATL3, ATP13A3, ATP5F1B, ATP6V0A1, ATP6V1H, ATXN2, AVL9, BAZ1B, BBS4, BCAS3, BCAT1, BCL2L1, BICD1, BICRAL, BLTP1, BLTP3A, BLVRB, BOD1L1, BPTF, BRAF, BRD4,
BSG, BTBD9, BTRC, CAMK2G, CAPN1, CAPNS1, CAPRIN1, CASP8AP2, CATSPER2, CAVIN1, CBL, CCDC91, CCND3, CDC45, CDCA8, CDK13, CDK19, CDK8, CENPE, CENPP, CEP135, CERS6, CHCHD2, CHD4, CHD9,
CKB, CLEC16A, CLIC1, CLTC, CNOT2, CNOT4, COMMD10, COMT, COP1, CPEB4, CPED1, CPQ, CPSF7, CREBBP, CRPPA, CSDE1, CSNK2A2, CSTPP1, CTNNA1, CYP20A1, CYTH1, DBT, DCAF10, DCHS2, DDX6,
DHX9, DIAPH3, DIDO1, DIP2B, DNAJA1, DNAJC1, DNAJC2, DNAJC5, DNASE1, DOCK2, DOCK8, DPY19L1, DSG2, DSTYK, DTL, DYNC2I1, ECPAS, EIF1, EIF2S2, EIF2S3, EIF4G1, EIF4G2, EIF5B, EMC3, ENO1,
ENSA, EP300, EPB41, EPRS1, EPS15, ERGIC1, ESCO1, ESYT2, EXOC6, EXOSC10, EXT1, FAF1, FAF2, FAM120B, FAM13A, FAM13B, FAM168A, FAM171A1, FAM178B, FANCC, FARS2, FBXL17, FBXL20, FBXO11, FBXO42,
FER, FERMT3, FHIT, FNBP4, FNDC3B, FOXK1, FRS2, FRYL, FTO, GAB2, GABPB2, GABRE, GAK, GAPDH, GAPVD1, GBE1, GCC2, GCLC, GLG1, GLUL, GMPR, GNB1, GNPDA1, GOLGA2, GOSR1,
GPBP1, GPC5, GSE1, GTF3C1, H1-10, H2AC6, H4C8, HBG2, HCFC1, HDAC4, HEATR5B, HERC1, HIC2, HIRA, HLCS, HMGA1, HNRNPA2B1, HNRNPA3, HNRNPR, HNRNPU, HSP90AA1, HSP90AB1, HSP90B1, HSPA5, IGBP1,
IGF2BP3, IGF2R, IMMP1L, IMMP2L, INPP5B, INTS8, IPO9, IQGAP1, IQGAP2, ITCH, ITGA5, JAK1, KANSL1, KAT2B, KAT6B, KCNMB3, KDM2A, KDM3B, KDM4C, KEL, KHSRP, KIAA0319L, KIF13A, KIF13B, KIF18B,
KIF2A, KLHL22, KMT2C, KMT2E, KMT5A, KMT5B, KNTC1, KRT19, LAPTM5, LARP4B, LASP1, LMAN1, LMAN2, LMBR1, LNPEP, LOC112694756, LONP2, LRCH3, LRRC8B, LSM14A, LUC7L, MAP3K14, MAPK1, MARCHF3, MAST2,
MBD5, MBOAT7, MED13L, MEIS2, MGAT5, MKI67, MKLN1, MKNK1, MLLT10, MMS22L, MOB1B, MOB3B, MTMR3, MUSK, MYH10, MYH9, MYO9B, NBEAL1, NCAPD2, NCAPG, NCOA1, NCOA4, NCOR1, NEDD4, NFAT5,
NFX1, NGLY1, NIBAN1, NIPBL, NPM1, NR2C1, NSD1, NSD3, NUFIP2, NUMB, NUP210, OCIAD1, OGA, OGDH, OPA3, OSBPL8, P2RX1, P4HA1, P4HB, PACS1, PAN3, PCDH9, PCGF3, PCM1, PCNT,
PCSK6, PDE3B, PDE8A, PEAK1, PELI1, PGPEP1, PHF20, PHF3, PHGDH, PHKB, PHYKPL, PI4KA, PJA2, PKM, PMEPA1, POTEF, PPA1, PPP1CA, PPP1R12A, PPP1R9B, PPP2R5C, PPP6R2, PRELID2, PRKCA, PRKCB,
PROC, PROS1, PSMB1, PSME4, PTBP1, PTGES2, PTGES3, PTPN7, PTTG1IP, PXDN, RAB1A, RAB6A, RAD21, RAD54L, RASSF3, RBM26, RBM3, RBM6, RELN, RERE, RHBDD2, RHD, RHEB, RHOA, RHOT1,
RIPOR3, RNASE3, RNF157, RNF38, RPL11, RPL15, RPL28, RPL34, RPL37A, RPL4, RPLP0, RPRD2, RPS7, RPSA, RSRC1, RSRP1, RTN3, RTN4, SAMD8, SCAMP2, SCN9A, SEC11A, SEC31A, SEH1L, SEL1L,
SENP6, SEPTIN9, SERP1, SERPINB6, SETD2, SF3A1, SF3B1, SFPQ, SFTPA2, SH3BGRL3, SIL1, SIPA1L1, SKIC3, SLC1A5, SLC20A2, SLC25A21, SLC2A1, SLC39A7, SLC6A8, SLC7A11, SLCO2B1, SMARCA4, SMARCA5, SMIM14, SNAP29,
SNRNP70, SNX3, SORBS1, SPG11, SPTBN1, SREBF2, SRP72, SRRM2, SRSF11, SRSF4, SSBP2, SSH2, SSR1, ST3GAL2, STAG2, STAT5B, STAT6, STIM1, STK38, STRBP, SUCLG2, SUMF1, TAC4, TAF1, TAF15,
TAF3, TANC2, TAOK1, TAOK3, TBC1D14, TBC1D22A, TBC1D9B, TBCK, TCAF1, TFCP2, THUMPD1, TIMM44, TIMP1, TMBIM6, TMC6, TNFAIP8, TNPO1, TOP2A, TPCN1, TPI1, TPX2, TRA2B, TRAPPC12, TRAPPC8, TRAPPC9,
TRIM24, TRIM5, TRIP11, TRIP12, TRPC4AP, TRPM7, TRPV2, TTC17, TUBB, TXNIP, TXNRD2, TYW1, UBE2L3, UBE3A, UBR1, UBR2, UBR4, UBR5, UGP2, USP32, USP47, USP6NL, UTRN, VAPA, VARS1,
VIM, VPS13B, VPS53, WAC, WDR82, WSB1, WWOX, WWP2, XRCC4, YEATS2, YES1, YTHDC2, YWHAB, ZC3H4, ZDHHC17, ZFAND3, ZFYVE28, ZNF276, ZNF292, ZNF638, ZNF846, ZSWIM6
